Organism: Rattus norvegicus
Source: Enrichr library DrugMatrix
Set type: genes differentially expressed in rat or human cells and tissues after a compound
Resource: https://ntp.niehs.nih.gov/drugmatrix/

Up-regulated or higher (317):
Suclg1, Tln2, Zfp36l1, Pxmp2, HIAT1, Msrb1, Atp5f1d, Tspan3, Arl2bp, Bkgd, Mccc1, Nat8f3, Nsmaf, Pnp, Cavin2, Pdcd6ip, Cyp1a1, Tmt1a, Rps11, Rnf19a, Slc25a10, Dnaja2, Fhl1, Mrfap1, Ccl6,
Esd, Slc35b3, Ahcy, Mrps9, Tns1, Gal, Kcna2, Tmlhe, Galnt11, Mat2b, Lamp2, Bri3, Cert1, Cbs, Arl8b, Ezr, Dohh, Fndc3a, Psenen, Copb2, Cib1, Prlr, Fam120a, Yju2b, Dpp7,
Acta2, Gamt, Rab5if, Commd8, Ak4, Med23, Mier1, Ephx2, Arf4, Hbp1, Tmem252, Psma1, Selenop, Exosc5, Nisch, Larp4b, Slc30a9, Cyp2e1, Tmed10, Trir, Prpsap2, Fibp, Acadm, Bzw1, Tsen34,
Abcb10, Psmd4, Rtl8a, Rmi1, Sox18, Snx5, Chd1l, Zbtb7a, PTHR1, Jade1, Tmem176a, Rhot1, Cxxc5, Cyp4a8, Rnasek, Txndc12, Zfp598, Pacsin2, Pan3, Trappc10, Slc6a8, Psmd12, Tagln2, Ivns1abp, Pdk2,
Slc40a1, Plekhb2, Dync1li2, Plpbp, Thap12, Fbl, Atp2b1, Kdelr1, Dusp2, Sult1c2a, Dpys, LOC103690178, Mpnd, Setd5, Rnf10, Uqcrc2, Mmp2, Srrm2, Mrpl43, Ankrd13c, Minpp1, Mpc1, Fmo1, Btbd1, Rrp7a,
Ppm1b, Dnajc9, Dnpep, Zfc3h1, Hspa5, Decr1, Snw1, Pbld1, Yipf1, Mrpl16, Slc37a4, Ndufa5, Psat1, Iah1, Nptxr, Uba2, Fam20c, Cth, Atp6v1a, Slc26a4, Cdc50a, Slc7a12, Ube2b, Gclm, Gc,
Canx, P4hb, Ubqln1, Hspa8, Mrps31, Ddx50, Tmem127, Dstn, Cubn, Sdcbp, Pnpla2, Perp, Slc4a4, Fundc1, Lhpp, Ccni, Id4, Clp1, Atp6v1h, Cisd1, Sesn1, Rnf181, Ubl3, Cipc, Grpel1,
Anp32a, Atrnl1, Nudt21, Wdr1, Scrn2, Abtb2, Pgrmc1, Lyplal1, Taldo1, Gsta3, Nap1l4, Ankmy2, Hadh, Dhtkd1, Sypl1, Lypla1, Wwc2, Rida, Magt1, Sfr1, Lamtor2, Inpp5b, Gdi2, Rere, Btf3,
Cdc42, Ca2, Tmed2, Pah, Tmem205, Scoc, Cdh1, Cd63, Slc6a13, Atp6ap2, Ccdc17, Hnrnpa1, Atad1, Adhfe1, Fam107b, Atp5f1c, Wbp2, Gsta2, Ceacam9, Secisbp2l, Mrpl28, Psma4, Atp5mc3, Cpq, Abhd17c,
Slc3a1, Glod4, Rab29, Adora3, Pccb, Prodh1, Pgk1, Rps20, Fmo3, Pttg1ip, Aldh6a1, Xylb, Ivd, Nfe2l2, Fbxo9, Acss2, Emc3, Cpt1a, Dmgdh, LOC690109, Purb, Sccpdh, Ccdc47, Rnf5, Acy1,
Ncbp1, Dynll2, Rfwd3, Pgap6, Eif5, Pecr, Nit2, Klk1b3, Stard7, Fam53a, Ctsf, Lrpap1, Vps51, Lage3, Rbpms2, Hibadh, Tmbim6, Gbe1, Gpha2, Chchd4, Neu1, LOC685548, Grhpr, Egf, Eif3g,
Kifc1, Rab11b, Golga4, Rps10, Hmgn1, Kmo, Cd74, Ptcd3, Cops4, Pyroxd2, Gclc, Ugdh, Suox, Pck1, Marchf6, Rbis, Map4k3, Rhoa, Cryz, Vegfa, Smad5, Nit1, UGT1A6, C13h1orf115, Ppp2cb,
Agtrap, Epcam, Dus1l, Acsl3, Csad, Ankrd37, Agxt2, Uhrf2, Ttc1, Coa5, Pcbp1, Nek9, Ermp1, Pmpca, Sorbs1, Acp2, Lias

Down-regulated or lower (283):
Psmb3, RGD1565157, Apoe, Map2k1, Sparc, Clpx, Map2k5, Arhgdib, Id2, Ndufa3, Eci3, Vps36, Rps15, Capn1, Smagp, Akr1a1, Nme2, Pfdn1, Tmem97, Stmp1, Klf9, Acot9, Pgam1, Aif1, Prelid1,
Ppp1cc, Timm13, Col18a1, Thap4, Nsa2, Amfr, Mif, Tst, Prph, Vmp1, Tyrobp, Psme1, Cx3cl1, Ndufv2, Lgals3bp, Rpl29, Gchfr, Glul, Rab11a, Igsf11, Vdac3, Hexa, Naxe, LOC100910973, Mcrip2,
Fbp1, Lactb2, RGD1564906, Ldhal1, Sdhd, Enpep, Ifngr1, Prodh2, Rraga, Pcolce, Eif4a1, Gatm, Ndufb10, Tff3, HIST1H4B, S100a1, Dek, Mrpl15, Tmem256, Cxcl12, Fxyd2, Arid2, Macroh2a1, Rbp1, Ces1c,
Rps17, Nid2, Apoo, Ifit2, Ndufb11, Itpa, Rpsa, Cox5a, Col4a5, Fmc1, Mrpl17, Sptbn1, Atp6v1f, Sod1, Trappc6a, Tceal9, Calm2, Chchd3, Atp5pb, Slc16a1, Pank4, G6pc1, Ndufaf8, RT1-Da, Itm2c,
Lrpprc, Ap2m1, Lamtor1, Sert1, Uso1, Defb1, Glod5, RGD1561181, Aadat, Tmed7, Mpp1, Slc25a33, Rin2, Gpx3, Ccn2, Mag, Slpi, Tsc22d1, Popdc2, Stmn1, Sgta, Klc4, Erp29, Coro1b, Spon1,
Ndrg1, Rack1, Pnrc1, Umod, Folr1, Slco1a8, Cndp1, Anxa1, Bsg, Lrp2, Mpst, Cycs, Jun, Slc25a3, Ddc, Rheb, Akr7a3, Ghdc, Ndufb7, Tfrc, Banf1, Calm3, Tcp1, Selenow, S100a4,
Bmal1, Furin, Eif2s1, Nrep, Rpl10, Slc25a30, Slc22a2, Fbln5, Slc27a2, Slc25a4, C1h11orf58, Fkbp1a, Commd9, Dcn, Cox7b, Tmem223, Rpl10a, Tuba1b, Dynll1, Ndufb8, Crem, Use1, Ybx1, Cfl1, Fads1,
Ran, Tln1, Ndufs2, Cmbl, Eef2, Zfp36, Igfbp5, Ldha, Rbbp7, Spp1, Micos10, Atp5mc1, Coq7, Nr1h4, Odc1, Cisd3, Fth1, Tbce, Anxa5, Atp5po, Psmd11, Copz1, Col4a1, Btg2, Slc22a12,
Flna, Apcs, Rps19, Bach1, Ggh, LOC302085, Atp5mc2, Nherf1, Spp2, Bola1, Eef1b2, Podxl, Atp5mf, Ubqln4, Jtb, Atp6v0b, Myh9, Tpt1, Cltrn, Araf, Calb1, Txnip, Ndel1, Hao2, Acsl4,
C18h18orf32, Psmc2, Tmem50a, Snrpel1, Psmd2, Tprg1l, Prr14, Rps6, H1f0, C1qbp, Gss, Cryab, Gstp1, Pts, Nedd4, Rpl32, Uqcrh, Hand1, Wdr83os, Tgoln2, Rpl23, Inmt, Prdx1, Rab17, Fh,
Cxcl10, Rpl39, Bola3, Rpl12, Dio1, Acaa2, Hmga2, Mmp14, Nedd8, Glmp, Fahd2a, Hspe1, Atp5f1a, Nlgn2, Tmem51, Shmt2, Trim35, Prdx2, Crat, Urod, Psph, Rps3a, Cog2, Atp1b1, Nipsnap1,
Lamtor4, Txn1, Papss1, Pth2r, Alas2, Dusp7, Ndufb5, Haao

Gene list: Thioguanine-24 mg/kg in Corn Oil-Rat-Kidney-5d
